Organism: Homo sapiens
Source: Enrichr library LINCS L1000 Chem Pert
Set type: genes differentially expressed after treatment with a drug or compound
Resource: https://clue.io/

Up-regulated or higher (81):
- AASS (aminoadipate-semialdehyde synthase)
- ABCA4 (ATP binding cassette subfamily A member 4)
- ABR (ABR activator of RhoGEF and GTPase)
- AFF1 (ALF transcription elongation factor 1)
- ALOX5AP (arachidonate 5-lipoxygenase activating protein)
- ANXA2P2 (annexin A2 pseudogene 2)
- AP1S1 (adaptor related protein complex 1 subunit sigma 1)
- BRD3OS (BRD3 opposite strand)
- CCDC30 (coiled-coil domain containing 30)
- CCKAR (cholecystokinin A receptor)
- CFLAR (CASP8 and FADD like apoptosis regulator)
- CLEC16A (C-type lectin domain containing 16A)
- CPSF4 (cleavage and polyadenylation specific factor 4)
- CRBN (cereblon)
- CXCR4 (C-X-C motif chemokine receptor 4)
- DBI (diazepam binding inhibitor, acyl-CoA binding protein)
- DECR2 (2,4-dienoyl-CoA reductase 2)
- DEFB1 (defensin beta 1)
- DTNA (dystrobrevin alpha)
- EPHB2 (EPH receptor B2)
- EPS8 (EGFR pathway substrate 8, signaling adaptor)
- FAM234B (family with sequence similarity 234 member B)
- FBXO7 (F-box protein 7)
- FGFR4 (fibroblast growth factor receptor 4)
- GNAI3 (G protein subunit alpha i3)
- GPATCH1 (G-patch domain containing 1)
- GRK6 (G protein-coupled receptor kinase 6)
- HAVCR1 (hepatitis A virus cellular receptor 1)
- IFT122 (intraflagellar transport 122)
- IGFALS (insulin like growth factor binding protein acid labile subunit)
- IL16 (interleukin 16)
- IL6ST (interleukin 6 cytokine family signal transducer)
- INTS9 (integrator complex subunit 9)
- IPO7 (importin 7)
- ITPKC (inositol-trisphosphate 3-kinase C)
- KAZN (kazrin, periplakin interacting protein)
- KCNK5 (potassium two pore domain channel subfamily K member 5)
- KRT5 (keratin 5)
- LETM1 (leucine zipper and EF-hand containing transmembrane protein 1)
- LOX (lysyl oxidase)
- LSM14A (LSM14A mRNA processing body assembly factor)
- MAPK1IP1L (mitogen-activated protein kinase 1 interacting protein 1 like)
- MARS1 (methionyl-tRNA synthetase 1)
- MIS18A (MIS18 kinetochore protein A)
- MSX1 (msh homeobox 1)
- MTHFD2 (methylenetetrahydrofolate dehydrogenase (NADP+ dependent) 2, methenyltetrahydrofolate cyclohydrolase)
- NCR1 (natural cytotoxicity triggering receptor 1)
- NPBWR2 (neuropeptides B and W receptor 2)
- NPHS1 (NPHS1 adhesion molecule, nephrin)
- NPR2 (natriuretic peptide receptor 2)
- NPRL3 (NPR3 like, GATOR1 complex subunit)
- NRG1 (neuregulin 1)
- NRIP3 (nuclear receptor interacting protein 3)
- NSDHL (NAD(P) dependent 3-beta-hydroxysteroid dehydrogenase NSDHL)
- OSM (oncostatin M)
- PAIP1 (poly(A) binding protein interacting protein 1)
- PCNA (proliferating cell nuclear antigen)
- PDGFRA (platelet derived growth factor receptor alpha)
- PGAM1 (phosphoglycerate mutase 1)
- PMP22 (peripheral myelin protein 22)
- PMPCA (peptidase, mitochondrial processing subunit alpha)
- POLR2I (RNA polymerase II subunit I)
- PPP1R14B (protein phosphatase 1 regulatory inhibitor subunit 14B)
- PPP2R5D (protein phosphatase 2 regulatory subunit B'delta)
- PRPF18 (pre-mRNA processing factor 18)
- PTPN21 (protein tyrosine phosphatase non-receptor type 21)
- RARB (retinoic acid receptor beta)
- RFC5 (replication factor C subunit 5)
- SMC4 (structural maintenance of chromosomes 4)
- SOS2 (SOS Ras/Rho guanine nucleotide exchange factor 2)
- ST3GAL6 (ST3 beta-galactoside alpha-2,3-sialyltransferase 6)
- ST6GAL1 (ST6 beta-galactoside alpha-2,6-sialyltransferase 1)
- SYT1 (synaptotagmin 1)
- SYT11 (synaptotagmin 11)
- TBC1D1 (TBC1 domain family member 1)
- TM2D3 (TM2 domain containing 3)
- TXNRD1 (thioredoxin reductase 1)
- UBR7 (ubiquitin protein ligase E3 component n-recognin 7)
- VPS26C (VPS26 endosomal protein sorting factor C)
- WDR7 (WD repeat domain 7)
- ZWINT (ZW10 interacting kinetochore protein)

Down-regulated or lower (32):
- BHLHE40 (basic helix-loop-helix family member e40)
- POP4 (POP4 ribonuclease P/MRP subunit)
- CBLB (Cbl proto-oncogene B)
- TMEM267 (transmembrane protein 267)
- COL10A1 (collagen type X alpha 1 chain)
- ARL4C (ARF like GTPase 4C)
- B3GALT1 (beta-1,3-galactosyltransferase 1)
- BAIAP2 (BAR/IMD domain containing adaptor protein 2)
- DRD1 (dopamine receptor D1)
- RETREG2 (reticulophagy regulator family member 2)
- HCG4B (HLA complex group 4B)
- PSMB1 (proteasome 20S subunit beta 1)
- CCDC40 (coiled-coil domain 40 molecular ruler complex subunit)
- AP3S2 (adaptor related protein complex 3 subunit sigma 2)
- TNFRSF4 (TNF receptor superfamily member 4)
- CD47 (CD47 molecule)
- CACNB1 (calcium voltage-gated channel auxiliary subunit beta 1)
- BCAT1 (branched chain amino acid transaminase 1)
- BLOC1S1 (biogenesis of lysosomal organelles complex 1 subunit 1)
- NOLC1 (nucleolar and coiled-body phosphoprotein 1)
- CREBBP (CREB binding lysine acetyltransferase)
- ASGR2 (asialoglycoprotein receptor 2)
- CCDC33 (coiled-coil domain containing 33)
- NTRK2 (neurotrophic receptor tyrosine kinase 2)
- CASP10 (caspase 10)
- DCPS (decapping enzyme, scavenger)
- ARL2BP (ARF like GTPase 2 binding protein)
- CRB1 (crumbs cell polarity complex component 1)
- BABAM2 (BRISC and BRCA1 A complex member 2)
- CCND3 (cyclin D3)
- APRT (adenine phosphoribosyltransferase)
- INHBE (inhibin subunit beta E)

Gene set: CPC004 HCC515 24H-doxylamine succinate-10.0
